# MAF (DataSet_01_165)

Organism: Homo sapiens
Source: KnockTF
Method: differential expression after knockdown or knockout of a transcription factor or cofactor; direction is not given

Most changed genes, in the source's order (500):
ZNF554, GRAMD2A, KCNA2, KLF7, MYO3B, CTNNA2, IFI6, MX1, IFI44L, IFIT1, BEGAIN, CMPK2, GEM, ACKR5, IFI44, CD86, USP18, THAP5, OAS1, LRRC2, RPA4, ZNF875, CASC2, VPS18, CCL19,
PPP6R1, SPEN, EIF2AK2, IRF7, GPR179, TNFRSF9, CFAP58, PARP10, DHX58, IFITM4P, RSAD2, OAS3, CD38, LY6E, SPATS2L, PRDM8, CDT1, CREM, SAMD9L, LRRN3, PHLDA1, TSC22D3, FAM78A, DDIT4, DHRS3,
MT1M, FYN, TIMELESS, CSF2, BTG1, EGR4, IL23A, INSIG1, VPS9D1, ANXA11, FOS, IPPK, TUBB6, GCGR, CD82, SYTL3, NHERF1, ARHGAP30, BTBD6, PKMYT1, GADD45G, ACP5, PTGER4, GTF2H5, YRDC,
ADA2, DRAP1, TYMS, EGR2, H2AC20, CD3G, IFIT2, CHKB, CCR5, GADD45A, PTPRCAP, BHLHE40, TNFAIP3, MPZL3, CD96, RTP4, S100A4, CASP5, EVL, H1-2, MCRIP2, H3C4, SOCS3, C18orf54, TUBB2A,
NT5C3A, GABARAPL1, TREX1, ZBTB32, PLAAT4, CDCA7, ATP6V0B, FANCI, FDPSP2, DTX3L, ZFYVE21, CENPU, DGCR6L, DENND4B, STS, MYL6B, RHEBL1, RAP1GAP, DAPK3, TOP1MT, LPXN, SCO2, GIPC1, CDC45, MT1E,
MAP3K11, TNK2, EPN1, PARP9, PRDX6, STIMATE, PTPRH, ZNHIT3, CHAF1A, GSDMB, BCL2L12, IMPA2, TAB2, GOPC, UTP4, WSB1, TSPYL2, HEXD, TRAF1, C3orf18, MARCKS, EIF5, STK16, PKIA, RGCC,
TRPV2, RECQL4, MFSD2A, EPSTI1, C11orf24, GHITM, NR3C1, TNFSF10, H1-4, UBE2L3, AK4, NOC4L, POLDIP2, SNHG3, D2HGDH, MAP6D1, JOSD1, ABLIM1, MCM2, CTSS, GKAP1, MRPL16, MCM4, POLR2E, SMN1,
FGD3, ZNF579, NUS1, EFR3A, CRYBB2P1, CD68, MAP3K1, SMAP2, MAP2K2, TMED3, FASTKD5, GINS3, HMGB1, TNRC18, NMI, EIF3G, PPID, COG2, CLN6, PEX11B, TTLL12, BHLHE23, STING1, MRPS11, MEAK7,
GALR3, H4C8, PER1, PRKCH, CENPM, HIVEP2, H4C12, TMC6, TMEM88, PSMG2, PDCD4, RAD54B, MRPS14, STK26, ATAD2, HAGH, NPTX1, BCL2L11, EFL1, SNRNP25, COPS5, SCARF2, RPA3, SSBP4, BNIP3,
LOC100131138, HSPA9, BCORL1, IARS2, BRIX1, REEP5, DRG1, KRTAP1-3, RRM1, PLET1, GIMAP4, IFI16, LRPAP1, IDH2, UBE2T, FAM216A, TP53INP2, TTC5, GPKOW, H4C1, FAM184A, RNASEH2A, RBM14-RBM4, UBE2D4, KRI1,
TOMM22, DDX19A, RFTN1, INPP4B, THEMIS2, LIG1, SRPRA, CDC7, VPS25, S100A10, ARFGAP3, ESF1, SEC31A, RPS25, SPOP, PRMT2IP, SUMF1, LASP1, C8orf76, IRF5, TMEM205, SCARNA9, DUSP10, ICE2, RNF31,
LRRFIP1, ELF4, CRTC2, CCNE1, HIPK1, CXorf65, RMDN1, P3H4, ATF6, AAMP, TMEM191A, REPS1, TRIM56, GDI2, RNF32, NREP, H4C9, GLIPR2, DPH2, CPSF7, BIN2, PCBD1, CAMK4, PARP14, CYB561A3,
FRAT1, TTC32, SPN, FBXL15, INTS15, SNRNP70, COMMD4, CYB561D2, NDUFA11, RTEL1, NRBP1, S1PR4, IFFO1, SNORA62, TOMM40L, ZDHHC11, STOML1, IL3, CCND3, DERA, SLC19A1, RNPEP, SLC7A11, PPP3CA, KLC2,
TIPARP, CD72, ESYT1, ZSCAN20, RAB21, PLA2G15, TMEM123, RMRP, NCOR2, ZRANB2, SLC25A32, P2RX5, TMEM179B, USP15, CHD2, CBFA2T2, CHUK, TFEC, RAB15, IL16, FAM53B, MATCAP1, FNTB, ZNF267, GPAA1,
TMEM143, LRRC47, RAD21, TECPR1, SLC38A2, ACADVL, NEIL2, LOC386758, TIMM10B, RCC1, PLK3, EMC6, LKAAEAR1, PMVK, ANAPC1, LILRB3, HIRA, MGMT, QSER1, CDC25B, EIF3J, ARPC5L, HLA-DRB5, CEP131, BCAS2,
RGS1, NAGLU, GBP3, ACTN1, NTAN1, H3C2, CYB561, ZCCHC17, AP1G2, NDEL1, PM20D2, CEP15, SLC16A5, LSM14A, ZDHHC21, SCCPDH, TEDC1, PTTG1, MTURN, LOC100128252, COXFA4L3, PIP4K2B, PLD2, TRAPPC2L, RPL29P2,
JAGN1, EIF5A, UFM1, SAMD10, RNF187, FIBP, GNB2, CCR4, DTWD2, CYBC1, ZFTA, TPST2, ILK, CAPNS1, PFKM, PLOD3, LYAR, RFK, SAMHD1, ZNF341, CD164, TMUB1, NDUFS8, DUSP6, OSTF1,
AKAP8L, LOC158435, WDR54, LOC147727, PTK2B, PIK3C2B, ITPR3, MPZL2, APOL6, NDUFAF2, A4GALT, DHX15, ARRDC3, DPM1, ADAMTSL5, GYPC, IAH1, HLA-DPB2, SUSD6, TUBGCP2, AIFM1, MSH6, PREB, OXLD1, CCM2,
HMHB1, ZNF713, SPHK1, SLA2, SNX12, TSR3, PTDSS2, MEI1, TSC22D4, IFI27L1, GTPBP1, SCARNA12, DHRS12, AGMAT, ZNF428, SIGIRR, NELL2, HTT, PLEKHA2, CDC26, TMEM201, IPO8, SCARNA16, TDP1, GDAP1,
OVCA2, RPL23AP53, ZCCHC10, RNF34, XKR8, CNOT7, MEX3C, SMARCD1, ST20-AS1, ACTR1A, LSG1, ACTR3, RAB8B, GEMIN4, ZAP70, GPSM3, ZNF250, HAUS7, CPSF4, RPL9, E2F3, SMARCB1, CCL3L3, LMAN2, MCCC1
